GSE81193_0_v_2_irf3_mouse
Mus musculus (genes given as human orthologs), Harmonizome dataset RummaGEO Gene Perturbation Signatures

shluc differentiated 3t3 l1 adipocytes passage 15 sample type control irf3 knockdown vs shirf3+lps differentiated 3t3 l1 adipocytes passage 15 sample type knockdown irf3 treated lps (RummaGEO, )

Study: GSE81193
Link: https://rummageo.com/term-search?q=GSE81193
Set type: gene perturbation
Association: gene-gene perturbation associations by differential expression of genes across RNA-seq samples from NCBI GEO
Measurement: gene expression by RNA-seq

Increased expression (154):
TNFAIP3 ATP2B1 IL6 TLR2 SLC43A3 SLC45A4 SPP1 CX3CL1 BCL3 RTL5 TNFRSF1B ARFGAP3 ATP8B3 XDH AQP3 SLC7A11 VWF ZC3H12A TRIB1 TMA16 NFKBIE USP35 IL1RN EHF MMP13
SLPI AMPD3 DYDC2 SLC39A14 OSMR KCNJ15 CYP11A1 TMEM273 IL1RAP AOAH NPY1R UGCG LHFPL2 ARHGEF17 OLFM4 ACOD1 COL18A1 SUSD6 GSAP OLR1 HAS2 HPX MAN1A1 GABRE SOD2
BST1 ABCB1 HSPA4L GPX3 MAB21L3 LCN2 LMO4 TAGLN2 RAB39B SLC11A2 NRGN TRAF3IP3 CMPK2 WFDC12 TNFRSF9 CP DST REXO5 B4GALT5 RELB ACP3 PTGS2 PLPP1 DRAM1 HPS5
POU6F1 LRG1 MYD88 RIPK2 SERPINI1 LAMB1 MAP3K8 HP JSRP1 RHBDF2 NFKBIZ IL12B CFB PKD2 FAM20C P2RX1 LHFPL3 TMEM176B SLC4A5 TREM2 CCDC9 NOX3 CCL2 PRM2 RAC3
OR13A1 IL13RA1 RHOU FGD3 LITAF TIMP1 CHI3L1 ARMH1 RGS4 NFKB1 ALX1 GYPC KLHDC8B SLC25A37 MICALL2 STAT2 PIK3R5 HEPHL1 PORCN GREM2 CD14 LBP NOS2 A4GALT SLC10A6
TMEM176A C19orf18 LIF RGS16 CPXM2 SEMA3C TFF3 MMP8 P2RX4 TENT5B CCDC80 IER3 IL13RA2 EREG APBB3 NFKBIA LY75 TFF2 EPG5 GNG2 PSORS1C2 FAS ZC3H12C NCF4 MAP4K4
TRAF3 FSTL4 SBNO2 LY6G6C

Decreased expression (93):
COX6A1 LPCAT3 ENC1 CYP2U1 ADGRD1 FGF1 BCL6 HOXA7 ATP1B1 SQLE HHAT PAPPA FASN APOC1 ACLY ELOVL6 NEO1 GSTT1 OGN AKAP12 PMVK ITGA8 NRP1 MYH11 SPARCL1
UST SP1 TLCD3B MIP LATS1 MTTP ZKSCAN1 LARP4 TRAPPC2L LSS PLCE1 TMEM86A RFXANK MB NREP INSIG1 TIMP3 LIX1L ANKRD50 CYP2E1 MIMS2 NET1 PDLIM1 GASK1B MYO7A
HES1 TFRC TECR TNXB AGPAT3 PKMYT1 ENPP6 TMEM59 MPV17L2 FADS2 FMO3 SLC36A2 AP3S2 PEF1 SPRY1 CHN1 SPARC GPER1 ADH1C IGFBP5 ME1 PIPOX PPARGC1A HMGCS1 LAPTM4B
ACACA QKI NRG4 PRPF8 IMPA2 ACVR2A FBLN5 TRARG1 C12orf57 TM7SF2 MKNK2 FDFT1 WNT11 SLC46A1 CXXC5 MLLT1 NSDHL MVD
